# AH-23848-6903

Organism: Homo sapiens
Source: Harmonizome dataset CMAP Signatures of Differentially Expressed Genes for Small Molecules
Set type: small molecule perturbation
Association: gene-small molecule associations by differential expression of gene following small molecule perturbation
Measurement: gene expression by microarray

Increased expression (98):
- ABCD4 (ATP binding cassette subfamily D member 4)
- ALPK1 (alpha kinase 1)
- ANKRD26 (ankyrin repeat domain 26)
- APLP1 (amyloid beta precursor like protein 1)
- APP (amyloid beta precursor protein)
- ARL1 (ARF like GTPase 1)
- ATAD3A (ATPase family AAA domain containing 3A)
- ATP2C1 (ATPase secretory pathway Ca2+ transporting 1)
- ATRX (ATRX chromatin remodeler)
- BAIAP2 (BAR/IMD domain containing adaptor protein 2)
- BICDL1 (BICD family like cargo adaptor 1)
- BLVRA (biliverdin reductase A)
- CFAP410 (cilia and flagella associated protein 410)
- CSF1R (colony stimulating factor 1 receptor)
- CYLC1 (cylicin 1)
- DDR1-DT (DDR1 divergent transcript)
- DNAAF1 (dynein axonemal assembly factor 1)
- DNAJC6 (DnaJ heat shock protein family (Hsp40) member C6)
- DNAL4 (dynein axonemal light chain 4)
- DOLPP1 (dolichyldiphosphatase 1)
- FARS2 (phenylalanyl-tRNA synthetase 2, mitochondrial)
- FGL1 (fibrinogen like 1)
- FH (fumarate hydratase)
- FOXD1 (forkhead box D1)
- FUS (FUS DNA/RNA binding protein)
- G3BP1 (G3BP stress granule assembly factor 1)
- GFPT2 (glutamine--fructose-6-phosphate transaminase 2)
- GPER1 (G protein-coupled estrogen receptor 1)
- H4C1 (H4 clustered histone 1)
- H4C4 (H4 clustered histone 4)
- HDAC7 (histone deacetylase 7)
- HDLBP (high density lipoprotein binding protein)
- HMGN5 (high mobility group nucleosome binding domain 5)
- HOXC4 (homeobox C4)
- IGFBP5 (insulin like growth factor binding protein 5)
- IRS2 (insulin receptor substrate 2)
- JAG1 (jagged canonical Notch ligand 1)
- JAK2 (Janus kinase 2)
- JMJD4 (jumonji domain containing 4)
- LRCH4 (leucine rich repeats and calponin homology domain containing 4)
- MAB21L4 (mab-21 like 4)
- MAP3K4 (mitogen-activated protein kinase kinase kinase 4)
- MAP4 (microtubule associated protein 4)
- MBOAT7 (membrane bound acylglycerophosphatidylinositol O-acyltransferase MBOAT7)
- MFAP3 (microfibril associated protein 3)
- MIA2 (MIA SH3 domain ER export factor 2)
- MT1H (metallothionein 1H)
- MTM1 (myotubularin 1)
- MVP (major vault protein)
- MXD4 (MAX dimerization protein 4)
- MYOF (myoferlin)
- MZT2B (mitotic spindle organizing protein 2B)
- NCKIPSD (NCK interacting protein with SH3 domain)
- NIPAL2 (NIPA like domain containing 2)
- NUDT18 (nudix hydrolase 18)
- OGFOD2 (2-oxoglutarate and iron dependent oxygenase domain containing 2)
- OGFR (opioid growth factor receptor)
- OGFRL1 (opioid growth factor receptor like 1)
- PCSK6 (proprotein convertase subtilisin/kexin type 6)
- PDCD6 (programmed cell death 6)
- PDGFA (platelet derived growth factor subunit A)
- PHACTR2 (phosphatase and actin regulator 2)
- PHF8 (PHD finger protein 8)
- PIAS2 (protein inhibitor of activated STAT 2)
- POLL (DNA polymerase lambda)
- POU3F4 (POU class 3 homeobox 4)
- PPIL2 (peptidylprolyl isomerase like 2)
- PPM1B (protein phosphatase, Mg2+/Mn2+ dependent 1B)
- PPP2R3A (protein phosphatase 2 regulatory subunit B''alpha)
- PTMA (prothymosin alpha)
- PTPN21 (protein tyrosine phosphatase non-receptor type 21)
- PXDC1 (PX domain containing 1)
- RND2 (Rho family GTPase 2)
- RNF19B (ring finger protein 19B)
- SAFB2 (scaffold attachment factor B2)
- SCAPER (S-phase cyclin A associated protein in the ER)
- SHTN1 (shootin 1)
- SIK2 (salt inducible kinase 2)
- SLC12A5 (solute carrier family 12 member 5)
- SPRY1 (sprouty RTK signaling antagonist 1)
- SSH3 (slingshot protein phosphatase 3)
- ST3GAL2 (ST3 beta-galactoside alpha-2,3-sialyltransferase 2)
- STK11 (serine/threonine kinase 11)
- SUMO1 (small ubiquitin like modifier 1)
- SYDE1 (synapse defective Rho GTPase activating protein 1)
- TCF3 (transcription factor 3)
- TMEM121 (transmembrane protein 121)
- TRAPPC14 (trafficking protein particle complex subunit 14)
- TRIM5 (tripartite motif containing 5)
- TRMO (tRNA methyltransferase O)
- TRNAU1AP (tRNA selenocysteine 1 associated protein 1)
- TRPV1 (transient receptor potential cation channel subfamily V member 1)
- ZBTB22 (zinc finger and BTB domain containing 22)
- ZC3H7B (zinc finger CCCH-type containing 7B)
- ZFYVE9 (zinc finger FYVE-type containing 9)
- ZMYM1 (zinc finger MYM-type containing 1)
- ZNF668 (zinc finger protein 668)
- ZNF79 (zinc finger protein 79)

Decreased expression (99):
HMGB3P1, IRF2BP1, PLPP2, SCN1B, LIN7A, BAX, EDC3, CAD, GPX3, C1orf56, ORC2, MGAT4B, TM7SF2, METTL8, CDC37, SYTL2, DCLRE1A, PSMC3, ZNF282, PSENEN, EFNA3, ZNF254, TOMM22, ITGA2, GTF2A1,
EIF2S3, CWF19L1, DVL3, CUZD1, NR1D2, SCYL2, SMPD2, GET3, SOX12, RNF146, PGAP6, FBXL6, NAPA, TSPAN1, PRMT1, BSG, RIPK1, STK16, PHACTR4, THBS3, SH3BGRL3, ALDH18A1, KANSL1L, GDE1, CTDP1,
DHRS11, PCSK7, TH, PIK3R2, CRIP2, CTSD, PGD, ERF, KMT5A, KIFC1, SH3GLB2, SKA1, ST6GALNAC4, TNFRSF12A, CPAP, PLP2, AAAS, TMEM230, UBE2M, DPM2, RAC3, CRY2, P2RX4, TUBGCP5, PSKH1,
DDA1, ZNF74, TECR, CCDC85C, CAPNS1, ALG12, SMPDL3B, VPS39, SNORA21, CCN5, SCAMP2, ARL2, STAG3L4, PPP2R1A, DBNDD1, ATP13A2, MPDU1, H1-0, HIRA, ULBP2, CYBA, H1-3, DNMT3A, SUPT3H
